tridihexethyl
Homo sapiens, DSigDB

Evidence: expression signature from Connectivity Map microarrays

Down in MCF7 cells (3):
- EIF5A (eukaryotic translation initiation factor 5A)
- GINS4 (GINS complex subunit 4)
- TRMT2B (tRNA methyltransferase 2B)

Up in MCF7 cells (1):
PIP5K1A

Up in PC3 cells (1):
- CTSZ (cathepsin Z)
